Organism: Homo sapiens
Source: Enrichr library LINCS L1000 Chem Pert
Set type: genes differentially expressed after treatment with a drug or compound
Resource: https://clue.io/

Up-regulated or higher (30):
ACO2, ADCY2, ADH5, AKR1C1, APMAP, APOA1, APOE, BLK, CASKIN2, CCL25, CD40, CDX1, CLCNKB, CLN3, CRYGB, ERLIN1, HTR3A, KCNMA1, MTF2, NRG1, PHKB, PTK2B, RBM15B, SNCA, TMEM230,
TNNT3, ZNF783, ZNF79, ZNHIT2, ZNHIT6

Down-regulated or lower (11):
ANKRA2 APOBEC3A APOBEC3B CCHCR1 CEBPE CLU CYP1A2 DPYD HBB ITIH4 LHCGR

Gene set: CPC012 PC3 6H-BRD-K61776140-10.0
